Organism: Homo sapiens
Source: ChEA3 benchmark signatures
Content: genes that go up after a single transcription factor is knocked out, knocked down or overexpressed (GEO study)

Genes (492):
ABCA5, ACIN1, ACLY, ACTB, ACTG1, ACTR2, ACVR2B, ADAR, ADD1, AFF4, AGO1, AHNAK, AKAP12, AKAP9, AKT1, ANLN, ANO6, ANP32E, ANTXR1, AP2M1, APH1A, APP, ARHGEF11, ARHGEF2, ARID1A,
ARID1B, ARL6IP1, ARNT, ASCL1, ASH1L, ASPM, ASS1, ATOH8, ATP1A1, ATP5F1A, ATP5F1B, ATRX, ATXN7L3, AVPR1A, BAHCC1, BAZ1B, BCL9, BCLAF1, BICD1, BIRC6, BLTP1, BPTF, BRCA1, BRD8, BSDC1,
BUB3, CALM2, CALM3, CAPRIN1, CBFA2T2, CBX1, CBX5, CCT3, CD24, CDC20, CDC25B, CDC27, CDC42BPB, CDC42EP4, CDK5RAP3, CDKN2C, CENPE, CENPF, CEP170, CEP44, CERK, CERS2, CGGBP1, CHD3, CHD4,
CHGA, CHST15, CKAP5, CLASP2, CLIC4, CLTC, CNN3, CNOT1, COL3A1, COPA, CPLX2, CREBBP, CRTAP, CSDE1, CSNK1D, CTDSP2, CTNNA1, CTNNB1, CYTH2, DAB2IP, DBN1, DCAF7, DCAF8, DCP2, DDB1,
DDX1, DDX17, DDX39B, DDX5, DHX8, DLG5, DNMT3A, DPYSL2, DST, DVL3, DYNC1H1, DYNC1LI2, EEF1A1, EEF1B2, EEF1G, EEF2, EIF3L, EIF4B, EIF4G2, ELAVL4, EML5, ENSA, EPB41, EWSR1, EXOC7,
EZR, FDPS, FLNA, FNBP1L, FNDC5, FSCN1, FTH1, FTL, FUBP1, GALNT2, GAPDH, GATA3, GBF1, GFRA1, GLCE, GNAS, GOLGB1, GPATCH2L, GPSM2, GRB2, GRK3, GSE1, GTF2I, GTF2IP4, H1-0,
H1-10, H3-3A, H3-3B, HAND2, HCFC1, HDAC5, HDLBP, HECTD1, HECTD4, HELZ, HERC1, HGS, HIF1A, HIPK1, HIPK2, HMGB1, HMGB2, HMGB3, HMGN2, HNRNPA1, HNRNPA2B1, HNRNPC, HNRNPH1, HNRNPH3, HNRNPK,
HNRNPL, HNRNPM, HNRNPR, HNRNPU, HNRNPUL1, HP1BP3, HSP90AA1, HSPA12A, HUWE1, ID2, IDH2, IGF2R, IGFBP5, ILF2, ILF3, INPPL1, INTS3, IQGAP1, IQGAP3, ITGAV, ITGB1, ITPKB, ITPRID2, KDM3B, KDM4A,
KDM5A, KDM5B, KHDRBS1, KIDINS220, KIF11, KIF14, KIF1B, KIF20A, KIF21A, KIF26A, KIF5B, KMT2C, KMT2D, KPNA2, KPNA6, KREMEN1, LAMB1, LBR, LCOR, LDB2, LDHB, LIFR, LMNB1, LPGAT1, LRATD1,
MACF1, MAP1B, MAP4K4, MAP7D1, MARCHF6, MARCKS, MARCKSL1, MATR3, MAVS, MAZ, MBNL3, MCL1, MED13, METAP1, METAP2, MEX3A, MFAP4, MKI67, MLLT11, MPRIP, MSI2, MT-CO1, MT-CYB, MT-ND5, MT-ND6,
MTCL2, MTMR4, MTOR, MTPN, MXD4, MYCN, MYH10, MYL6, NBAS, NBPF20, NBR1, NCAPD2, NCOR1, NCOR2, NCSTN, NDUFS1, NEUROD1, NFAT5, NFATC4, NFE2L1, NIN, NKTR, NLGN4X, NME2, NNAT,
NOMO1, NONO, NPEPPS, NPLOC4, NRDC, NSD2, NTRK1, NUCKS1, NUMA1, P4HB, PAFAH1B2, PARP1, PBRM1, PBXIP1, PDCD6IP, PEX19, PFN2, PHC2, PHF10, PHIP, PHLDB2, PHOX2A, PHOX2B, PI4KA, PI4KB,
PIK3R3, PJA2, PKM, PLCG1, PLD3, POGZ, PRDM8, PRDX2, PRKAR1A, PRPF8, PRRC2A, PRRC2B, PRSS12, PSMB4, PSMD2, PSMD4, PTMA, PTMS, PTPN13, PTPRS, PUM1, PYGB, QKI, RACK1, RANBP2,
RBM5, RBM8A, RBSN, RCOR2, RHOBTB3, RIMS3, RNASE3, RNF138, RNF213, RPL10A, RPL11, RPL12, RPL13A, RPL15, RPL17, RPL18, RPL19, RPL23, RPL27A, RPL3, RPL31, RPL32, RPL37A, RPL38, RPL4,
RPL41, RPL5, RPL6, RPL7A, RPLP0, RPLP1, RPS10, RPS11, RPS14, RPS15A, RPS18, RPS2, RPS24, RPS27, RPS27A, RPS2P5, RPS3, RPS3A, RPS6, RPS8, RPSA, RRM2, RYR2, SAMD11, SCARB2,
SEC14L1, SEC31A, SEPTIN9, SESN3, SETD5, SF3B1, SFPQ, SHC1, SHD, SIPA1L2, SKIC3, SKP2, SLC25A6, SLC29A4, SLC38A10, SLC39A6, SLC4A8, SLC6A4, SLIT3, SMARCA4, SMARCA5, SMARCC2, SMC1A, SMC4, SNRNP200,
SON, SORT1, SOX11, SOX4, SPAG5, SPAG9, SPTAN1, SPTBN1, SPTBN2, SRRM2, SRSF11, SRSF3, SS18, SSBP3, SSR2, SSTR2, STAG2, STAT3, STMN1, STT3B, SUGP2, SULF2, SUMO2, SUPT6H, SYN2,
SYNE2, TACC3, TADA3, TAF15, TAOK1, TBC1D16, TBX2, TCAF1, TCF7L1, TCF7L2, TEAD1, THRAP3, TIA1, TIMP2, TLE5, TLN1, TLX2, TMEM132A, TMEM59, TMEM94, TMPO, TMPRSS15, TMSB10, TNPO1, TNRC18,
TOP1, TOP2A, TOP2B, TP53BP1, TP53BP2, TP53I11, TPM4, TPT1, TPX2, TRIO, TRIP12, TRRAP, TTYH3, TUBA1A, TUBB2A, UBB, UBC, UBE2O, UBR4, UBTF, UBXN4, UCHL1, UHMK1, UNC5B, USP22,
USP33, USP9X, VANGL2, VCP, VGLL3, VIM, VPS13C, WDR26, WNK1, YBX1, YWHAE, YWHAQ, ZBTB18, ZC3H11A, ZKSCAN1, ZNF207, ZYG11B

Experiment: MYCN SHRNA IMR575 HUMAN GSE80397 24HR RNASEQ UP
